Silenced gene: H4C1
Species: Homo sapiens
Database: CM4AI KOLF21J CRISPRi Gene Perturbation Atlas, Harmonizome

Up-regulated genes (221):
ABCC11, ABCD1, ACOT12, ADCY3, ALAS2, ALDH3A1, ANKRD63, APLNR, ARHGAP30, ARR3, ARSF, AS3MT, ASCL1, ASPA, ATOH1, B3GNT8, BANF2, BIRC2, C17orf113, C8G, CA5A, CACNB1, CALHM5, CAMK2A, CAPSL,
CCDC138, CCDC187, CCL15, CCL5, CD248, CD5, CD5L, CD80, CFAP107, CFC1, CHIT1, CIDEA, CIMIP2C, CLEC1A, CLEC7A, CLINT1, CLUL1, COTL1, COX6A2, CST1, CTXN2, CUL9, DDA1, DDX41, DDX53,
DEGS2, DEPP1, DERPC, DKK1, DMC1, DNASE2B, DOK2, DSG1, DUOX2, DYTN, ELAVL4, ENDOU, EPHA6, ERVV-2, EVI2A, EXT1, FAM124B, FCGR2B, FERRY3, FETUB, FGF22, FGFBP2, FYB1, GBP3, GDNF,
GH2, GJC2, GLT1D1, GOLGA6A, GOLGA8M, GPD1, GRM2, GRP, GSDMA, GZMA, HAMP, HBZ, HHEX, HIF3A, HNF4A, HS3ST6, HTR3A, IGFL3, IGSF8, IL12RB1, IL18R1, IL33, INSL6, ITCH, IWS1,
JCHAIN, KCNA1, KCNA5, KCNJ4, KHDC1L, KLHL33, LBHD2, LILRA6, LRRC10B, LRRC32, LYZ, MAVS, MBD5, MBIP, MISP3, MOCOS, MPP4, MT1HL1, MTFMT, MUC4, MXD4, MXRA7, MYMK, MYOM3, NCOA1,
NLRP7, NNMT, NOD2, NPIPA8, NR1H4, NR5A1, NT5DC1, NTRK2, OPA1, OR2A25, OR2AG1, OR4F17, OR51A4, OR51B5, OR52E5, OR8D4, OSR2, OTC, OTOF, OTP, PARP6, PAX9, PCDHGA12, PITX3, PLA2G4D,
PLIN1, PLVAP, PPP1R12B, PPP1R2C, PPP1R3A, PRAP1, PROX1, PRPF3, PRR18, PRR20G, PRSS50, PSG3, PTPN9, PVRIG, RAB33A, RCL1, RELL2, RGS21, RNF224, S100P, SIX2, SLC10A5, SLC25A34, SLC25A41, SLC28A1,
SLC2A2, SLC32A1, SLC5A9, SLC6A11, SLC6A13, SMIM45, SMIM9, SMPX, SNX27, SOWAHB, SPIC, SPMIP5, SPOCD1, SRARP, SRSF4, ST6GALNAC3, SYT15, TAF1D, TAF9B, TBC1D3L, TGFBR2, THSD8, THUMPD3, TIFA, TMCO5A,
TMEM45B, TNFSF9, TP53AIP1, TRIM15, TRIM67, TRIML1, TSPAN32, TTC24, TTC7A, TYROBP, TYSND1, WDPCP, WDR45B, WNT8B, XCR1, XKR3, ZAP70, ZBTB16, ZNF831, ZSCAN12, ZWILCH
